Gene list: Riluzole hydrochloride_CFPAC-1
Species: Homo sapiens
Database: Harmonizome dataset Tahoe Therapeutics Tahoe 100M Perturbation Atlas
Description: Riluzole hydrochloride perturbation in CFPAC-1 cell line (Tahoe Therapeutics)
Set type: drug perturbation
Association: gene-drug perturbation associations by differential expression of gene following drug perturbation
Measurement: gene expression by RNA-seq

Increased expression (100):
APOL1, B2M, MYH9, LOC112694756, TNIP1, HSP90B1, APOL2, HLA-C, DST, CD74, TMSB4X, ANXA11, NFKBIZ, INPP4B, MUC4, IFI27, AHNAK2, TGM2, KRT8, BCL2L1, APP, FTH1, HLA-B, BICC1, CTNND1,
RNF213, HLA-A, ARHGAP5, IGFBP3, APLP2, PLAU, PGK1, CD2AP, LCN2, STAT3, PTTG1IP, NUMA1, CALR, ITGA3, MACC1, HLA-E, NONO, SPTBN1, KRT18, FAM3C, EEF2, NFE2L1, MAL2, HRNR, IFIT3,
HIF1A, PDIA4, ACIN1, LDHA, DCBLD2, LAMB3, STAT1, PTPN12, CFB, SMAD3, CD47, CEP250, PLEC, SDC4, PDZD8, SLC35F5, OSMR, TMEM51, JUP, SRRM2, SEL1L, NCEH1, ADGRF1, SFTPA2, RLIM,
LAMC2, CALCOCO2, ZNF185, MX2, ACTN1, B4GALT5, MYL6, BNIP3, DDX41, PHF3, KRT19, PHLDB2, FMN1, SQOR, IGF1R, KLF3, CNOT12, IFI6, PFKFB3, NRP1, SPINT1, RPL3, FOXP1, HNRNPA1, PUM1

Decreased expression (100):
- GAPDH (glyceraldehyde-3-phosphate dehydrogenase)
- ERO1A (endoplasmic reticulum oxidoreductase 1 alpha)
- MT2A (metallothionein 2A)
- HSP90AA1 (heat shock protein 90 alpha family class A member 1)
- HMGA1 (high mobility group AT-hook 1)
- DTNA (dystrobrevin alpha)
- NDRG1 (N-myc downstream regulated 1)
- POTEF (POTE ankyrin domain family member F)
- GRB10 (growth factor receptor bound protein 10)
- PTMA (prothymosin alpha)
- EIF1 (eukaryotic translation initiation factor 1)
- ZSWIM6 (zinc finger SWIM-type containing 6)
- FUT8 (fucosyltransferase 8)
- VIM (vimentin)
- RAB1A (RAB1A, member RAS oncogene family)
- SCD (stearoyl-CoA desaturase)
- ACTG1 (actin gamma 1)
- UBC (ubiquitin C)
- GNAS (GNAS complex locus)
- TANC2 (tetratricopeptide repeat, ankyrin repeat and coiled-coil containing 2)
- IER3 (immediate early response 3)
- RBM39 (RNA binding motif protein 39)
- RCOR1 (REST corepressor 1)
- RBPJ (recombination signal binding protein for immunoglobulin kappa J region)
- TM4SF1 (transmembrane 4 L six family member 1)
- MEF2A (myocyte enhancer factor 2A)
- ZFP36L1 (ZFP36 like 1 zinc finger CCCH-type)
- UBA6 (ubiquitin like modifier activating enzyme 6)
- PABPC1 (poly(A) binding protein cytoplasmic 1)
- S100A10 (S100 calcium binding protein A10)
- RABGEF1 (RAB guanine nucleotide exchange factor 1)
- PDIA3 (protein disulfide isomerase family A member 3)
- SPAG9 (sperm associated antigen 9)
- NABP1 (nucleic acid binding protein 1)
- KDM5B (lysine demethylase 5B)
- RAB7A (RAB7A, member RAS oncogene family)
- RPLP1 (ribosomal protein lateral stalk subunit P1)
- PARD3 (par-3 family cell polarity regulator)
- ADAM28 (ADAM metallopeptidase domain 28)
- RPS6 (ribosomal protein S6)
- HERC4 (HECT and RLD domain containing E3 ubiquitin protein ligase 4)
- AKAP12 (A-kinase anchoring protein 12)
- SEC24A (SEC24 homolog A, COPII component)
- MKLN1 (muskelin 1)
- SEC31A (SEC31 homolog A, COPII component)
- KDM2A (lysine demethylase 2A)
- RPS23 (ribosomal protein S23)
- RPS8 (ribosomal protein S8)
- TPT1 (tumor protein, translationally-controlled 1)
- SRP54 (signal recognition particle 54)
- TSC22D2 (TSC22 domain family member 2)
- PITPNC1 (phosphatidylinositol transfer protein cytoplasmic 1)
- GLS2 (glutaminase 2)
- INTS6 (integrator complex subunit 6)
- RPL5 (ribosomal protein L5)
- RAI14 (retinoic acid induced 14)
- MARK3 (microtubule affinity regulating kinase 3)
- DDIT4 (DNA damage inducible transcript 4)
- ZC3HAV1 (zinc finger CCCH-type containing, antiviral 1)
- CCNY (cyclin Y)
- TAPBP (TAP binding protein)
- ZNF207 (zinc finger protein 207)
- VMP1 (vacuole membrane protein 1)
- HELZ (helicase with zinc finger)
- MAP1B (microtubule associated protein 1B)
- DHRS9 (dehydrogenase/reductase 9)
- FAM13A (family with sequence similarity 13 member A)
- USP34 (ubiquitin specific peptidase 34)
- PKM (pyruvate kinase M1/2)
- ABL2 (ABL proto-oncogene 2, non-receptor tyrosine kinase)
- WSB1 (WD repeat and SOCS box containing 1)
- BCAT1 (branched chain amino acid transaminase 1)
- POLR2A (RNA polymerase II subunit A)
- HMGA2 (high mobility group AT-hook 2)
- ARID4B (AT-rich interaction domain 4B)
- MXI1 (MAX interactor 1, dimerization protein)
- WAC (WW domain containing adaptor with coiled-coil)
- HNRNPC (heterogeneous nuclear ribonucleoprotein C)
- ARIH1 (ariadne RBR E3 ubiquitin protein ligase 1)
- RIOK3 (RIO kinase 3)
- SERPINB9 (serpin family B member 9)
- WDR45B (WD repeat domain 45B)
- GOLGA4 (golgin A4)
- SNX6 (sorting nexin 6)
- RBM25 (RNA binding motif protein 25)
- MRPS6 (mitochondrial ribosomal protein S6)
- RTN3 (reticulon 3)
- ELL2 (elongation factor for RNA polymerase II 2)
- CXCL8 (C-X-C motif chemokine ligand 8)
- KANSL1 (KAT8 regulatory NSL complex subunit 1)
- VDAC1 (voltage dependent anion channel 1)
- IFRD1 (interferon related developmental regulator 1)
- SP100 (SP100 nuclear body protein)
- HILPDA (hypoxia inducible lipid droplet associated)
- BZW2 (basic leucine zipper and W2 domains 2)
- GBE1 (1,4-alpha-glucan branching enzyme 1)
- SLC25A36 (solute carrier family 25 member 36)
- RPS29 (ribosomal protein S29)
- RPS11 (ribosomal protein S11)
- RICTOR (RPTOR independent companion of MTOR complex 2)
